# PAX5

Organism: Homo sapiens
Source: Harmonizome dataset LINCS L1000 CMAP CRISPR Knockout Consensus Signatures
Set type: gene perturbation
Association: gene-gene associations by differential expression of gene A following perturbation of gene B
Measurement: gene expression by L1000 assay

paired box 5. This gene encodes a member of the paired box (PAX) family of transcription factors. The central feature of this gene family is a novel, highly conserved DNA-binding motif, known as the paired box. Paired box transcription factors are important regulators in early development, and alterations in the expression of their genes are thought to contribute to neoplastic transformation. This gene encodes the B-cell lineage specific activator protein that is expressed at early, but not late stages of B-cell differentiation. Its expression has also been detected in developing CNS and testis and so the encoded protein may also play a role in neural development and spermatogenesis. This gene is located at 9p13, which is involved in t(9;14)(p13;q32) translocations recurring in small lymphocytic lymphomas of the plasmacytoid subtype, and in derived large-cell lymphomas. This translocation brings the potent E-mu enhancer of the IgH gene into close proximity of the PAX5 promoter, suggesting that the deregulation of transcription of this gene contributes to the pathogenesis of these lymphomas. Alternative splicing results in multiple transcript variants encoding different isoforms. [provided by RefSeq, Jul 2013] (NCBI Entrez Gene Database, 5079)

Increased expression (250):
SNAP25, S100P, IFI27, ADI1, AKR7A2, SLC12A2, OLFM4, AZU1, NQO1, CLU, MEN1, CHGB, ADIRF, TOB1, TAC1, ATP9A, PROM1, DKK1, STMN2, NTRK2, JAG1, NEBL, SH3YL1, DLK1, TENT5A,
HSPA1A, CEMIP, NEFH, KRT7, ZIC1, BAMBI, PRUNE2, ELANE, SPOCK1, BCL11A, VLDLR, PTGDS, RNASE3, TFRC, PTPRK, GALC, TM4SF1, KRT14, GPX2, PRTN3, MS4A3, BEX1, KRT15, COG7, LITAF,
ASNS, PTPRN2, CXCL8, RNASE2, CRABP1, DDIT3, IKBKE, FOSB, TRIM16, MYB, PENK, IFI6, KRT81, NEDD9, TFF1, EGR1, SCAND1, PRPF4, TIMP4, ISG15, CXCL14, KRT10, PHLDA2, PEG10, MT1X,
PITX3, FGF1, CXCL5, DNAJC6, CHMP4A, IFIT1, APLP1, COCH, IFT20, SELE, KRT5, GALNT1, GRB7, PPDPF, PMP2, PKIA, RGS2, GPM6B, KRT13, LRRN3, CYBA, CRIP1, JUNB, GAP43, SLC25A14,
CTSG, SERPINB1, SPIB, LXN, INA, LCN2, APOBEC3B, ATP8A1, TICAM1, BCAS1, AKR1C2, PGAP3, NOC3L, BLTP2, TSPO, GABRP, PADI2, LPAR1, GPI, CHAC1, RPP40, BCAS3, CXCL12, TSNAX, CEP15,
MAP2K6, CA12, DNAJC12, MLF1, CDKN2A, TRIM29, S100A8, SDHAF3, GPX7, SOX9, LGALS3BP, KCNJ2, PLCB4, SGCG, MMP1, LYRM4, NEFM, GNG11, KCNK3, KRT19, DSP, ST6GALNAC2, TAGLN3, RHOBTB1, RPS4Y1,
GALNT14, SMYD3, RCAN1, EFNB2, SRGN, ADD3, NFASC, RET, MPO, S100A7, FIS1, NSG2, TLCD3A, GRIA2, AOPEP, TMED3, NDRG4, WFDC1, CEACAM7, MRPL33, ASTN2, TIMM22, TBX3, VSNL1, TXNDC9,
CXADR, PRPH, PPM1D, KBTBD11, ISG20, ID3, ERCC1, MGST3, CSTA, HDAC9, TNFSF10, SLC22A4, PCP4, HEBP2, INSM1, DYRK3, PDLIM1, EMP2, POLG2, LGR5, SCGB2A2, FLT3, KRT6B, AGA, SERPINA3,
UCHL1, PPP1R3C, KRT23, MATN2, STC2, FOXC1, UFD1, CHGA, RUVBL2, NUDT4, COX7A2L, ODC1, IFI44L, PCSK1, TCF7, WIF1, PPA1, LGALS13, FXYD3, SELENOW, MDK, ICAM2, NMNAT2, MYT1L, NRCAM,
CDC42, PAMR1, BIK, TESC, VIL1, H2BC12, SOSTDC1, CA4, XBP1, PLEKHB1, LHPP, TTC27, ZFP36L2, ID1, CORO1A, ATP6V0E2, ANXA3, ROBO1, S100A9, CRYAB, CRISP3, DHDDS, NME1, TP53I3, TFF3

Decreased expression (248):
DAPK1, NUSAP1, RARRES2, NFKBIE, GAS1, IFI16, FGG, CLEC2B, COL11A1, AEBP1, WT1, ELK3, ASPN, MAFB, BCHE, VCAN, ALDH1A2, IGF1, ZFP36L1, CHP1, TSPAN8, F13A1, CASP10, CES1, COL10A1,
ADH1B, RB1, PTGIS, GSTA1, HSD17B6, SC5D, CILP, HPGD, GLUL, MAGEA3, DIPK1A, TNNT1, IQGAP2, HMGCS1, C1R, SPON1, CFI, HSD11B1, COL5A2, KMO, FCGR2A, SIRT3, AQP9, CBS, SLC16A1,
RCBTB2, CYTIP, NPL, ALOX5, CP, MMP2, CYP2E1, SPINK1, COL5A1, ANPEP, LEF1, ACAD8, GOLM1, SPON2, RDX, ALB, VNN1, CD52, C7, IFI30, RNF130, COL3A1, WLS, GBA1LP, SFTPB,
FAM169A, COL6A1, CCND2, EMP3, ALDH1A1, GANAB, ADCY7, DPYSL3, C5AR1, CPVL, ANKS1B, TDO2, CADPS2, CCR1, TCEAL9, NKX3-1, ZC3H13, TMEM176B, PDLIM3, FCGR2B, HPSE, C4BPB, IFITM3, BEX4, XIC,
PLA2G7, FILIP1L, TBC1D9, LAMP3, EHHADH, PXDN, CDK5RAP3, UGT2B4, COL6A2, PAN2, PRKD3, PAK1, PLA2G2A, FN1, CYP2C8, SAMSN1, ZFPM2, ABAT, MS4A4A, SPARC, CD14, DCPH1, SCD, NNT, FGB,
MEF2C, EIF4G1, WWC2, NEAT1, INPP4A, ST6GAL1, ACP5, AOX1, CFHR2, ECHDC3, DPYD, SLC7A8, PON1, BEX3, CYP2C9, NTAN1, ADH1A, STK10, COL14A1, PLXNC1, GBP1, KCTD12, CD163, BLNK, F2R,
EIF4H, CARHSP1, CSF1R, CALD1, PCLAF, MTUS1, CPB2, SLC43A3, TP53BP2, SERPING1, VPS72, MAN2A1, MECOM, MFAP5, TMOD3, LY96, TCF12, FADS1, HS3ST1, AZGP1, ENC1, IGSF6, C9, APCS, ABHD6,
SLC46A3, C6, SLC11A1, THBS2, AP1S2, NQO2, CPS1, POU2AF1, ITGA4, SLCO1B1, SLC38A4, CLEC7A, CCR2, SLBP, SGPP1, SFTPA2, CD1D, DIAPH1, DAXX, ZCCHC14, TMSB15A, ADAP2, F9, PEA15, SNAI2,
DUSP5, SHMT1, NFATC3, CEL, RESF1, NELL1, IARS2, FAM3C, OLFML2B, IFITM1, RBPJ, SERPINF1, ARHGEF12, TMEM45A, THY1, LILRB2, PCSK5, MN1, AFM, HP, FPR3, OLR1, PDP1, CLPX, KCNK1,
AADAC, CLIC2, ITSN1, DHCR24, IRAK1, DIO1, CISH, MAGEA12, IL27RA, IFITM2, MMP19, CIAPIN1, METRN, ALDOB, G0S2, HPX, SERPINC1, ARG1, AHNAK, C4BPA, LRRC15, CYRIA, NDNF

Link: https://ncbi.nlm.nih.gov/gene/5079
